CRCGN015_MCF10A.WT.HP_24H:D10
Homo sapiens, Harmonizome dataset Carcinogenome Chemical Perturbation Carcinogenicity Signatures

metronidazole 103.49 um perturbation at 24 h in MCF10A.WT.HP (Carcinogenome)

Set type: small molecule perturbation
Association: gene-small molecule perturbation associations by differential expression of gene following small molecule perturbation
Measurement: gene expression by L1000 assay

Increased expression (29):
SPAG4, MAP7, HBA1, DCUN1D4, TBX2, RNF123, TCFL5, SLC22A4, COL11A1, FBXL12, DFFA, ART3, CHAMP1, HBB, MINPP1, PAIP2B, PITPNC1, ACOX2, INTS11, FPGS, WFDC1, AGR2, ZNF248, TDO2, GRB7,
TENT4A, LOC128966570, HSD17B11, RSBN1

Decreased expression (43):
MSN, VAT1, HOXA5, CD81, LYPLA1, FKBP9, C2CD5, SLC5A6, HACD3, ASAP2, RBM34, TOMM20, KIF14, ATP6V1H, CTNND1, KRT14, ITGB1BP1, CAPN2, SNRPE, BUD31, ATP5F1E, UBE2V2, LYPLA1-TCEA1, KCTD12, ANXA5,
GPN1, EIPR1, VPS33A, MRPL15, GDF15, SAV1, PCYOX1, SLC4A1AP, SDCBP, TOR4A, DEFB1, CRK, ARPC1A, NSG1, OLA1, OGFOD1, TAF1, GPX4
